# BB-94-HN41_1uM

Organism: Homo sapiens
Source: Harmonizome dataset NIBR DRUG-seq U2OS MoA Box Gene Expression Profiles
Set type: drug perturbation
Association: gene-drug perturbation associations by differential expression of gene following drug perturbation
Measurement: gene expression by RNA-seq

Dose=1uM, N-(1-cyclohexyl-2,3-dimethyl-5-oxopyrazol-4-yl)-12-(trifluoromethoxy)-3-oxa-4-azatricyclo[8.4.0.02,6]tetradeca-1(10),2(6),4,11,13-pentaene-5-carboxamide, SMAD-1 inhibitor targeting SMURF1 (Novartis, 92131113)

Increased expression (2):
- TCAF2 (TRPM8 channel associated factor 2)
- FKBP1A (FKBP prolyl isomerase 1A)

Link: https://pubchem.ncbi.nlm.nih.gov/compound/92131113
